# mycophenolate mofetil homo sapiens gpl6255 gse13922 chdir

Organism: Homo sapiens
Source: Enrichr library Drug Perturbations from GEO 2014
Set type: genes differentially expressed after treatment with a drug or compound
Resource: http://www.ncbi.nlm.nih.gov/geo/

Up-regulated or higher (178):
A2M, ABCG1, ADAP2, ADH1A, ADH1B, ADIRF, AEBP1, AIF1, AIF1L, ALB, ALOX5AP, ANKRD1, ANTXR1, APOC1, APOE, ART4, ASPN, ATP1B1, BAMBI, BGN, BLNK, BMP6, C3, C3AR1, C5orf46,
CACNA1H, CAMP, CCL3, CCL3L1, CCL3L3, CCN1, CCN2, CCN3, CD33, CD37, CD48, CD55, CD72, CDC20, CDH11, CDH2, CFI, CHCHD6, CHRNA1, CLDN1, CLEC4A, CNN1, COL21A1, CPED1, CPVL,
CRIP2, CTSS, CXCR4, CYBB, CYTL1, DHRS9, DKK3, DSC2, DSTN, DUSP1, EFHD1, ENC1, FCER1G, FCGR1A, FHL1, FMO2, FOS, FOSB, FPR3, FRZB, FYB1, GAL3ST4, GAS6, GCHFR, GNLY,
GP1BB, GRAMD2B, GSDME, HAVCR2, HBG2, HLA-DOA, HLA-DRA, HLA-DRB3, HS3ST3A1, IGFBP5, IL13RA2, ITGA10, ITGA2B, ITGA8, ITGAD, ITGB2, JAM3, KCNA5, KRT17, LILRA2, LIPA, LMO3, LTBP4, LY86, LYZ,
MAFB, MARCO, MASP1, MFAP4, MFAP5, MGAT4A, MGP, MKX, MNDA, MS4A6A, MYH10, MYH11, MYLIP, NINJ2, NPL, NRGN, NTF3, OLR1, OMD, OXTR, PCDH10, PDE5A, PDGFD, PDLIM3, PKD2L1,
PMEL, POU2F2, PPARG, PPBP, PPP1R14A, PROM1, PTPRZ1, RARRES1, RERG, RERGL, RGS10, RPS23, S100A8, S100A9, S100P, SAT1, SCARA3, SCARB1, SCARF2, SCD, SCIN, SEMA5A, SGCA, SHC4, SHROOM3,
SIGLEC10, SLC1A3, SLC24A3, SLC6A1, SMCO4, SNCA, SNCG, SNX10, SORBS1, SPI1, SPINK1, SPP1, STRADB, SUGCT, TFRC, THBS2, TLR4, TLR7, TM4SF1, TMEM130, TMEM47, TMEM52B, TNNT1, TPM2, UCP2,
VSIG4, WAS, WFDC1

Down-regulated or lower (47):
KIT, GAP43, CHI3L2, JCHAIN, TPSAB1, ANGPT2, KLK4, GFPT2, CPA3, METTL27, TMEM119, TXN, DNASE1L3, SERPINA3, COLEC11, DIO2, SPON1, APCDD1, RNASE1, PENK, ADAMTS4, COL15A1, FAM107A, VWF, CCL19,
ECM1, HLA-DRB5, LUM, GFRA2, CXCL12, DYRK2, GPC3, PTGDS, GPM6B, TNC, ADAMTS9, ITM2C, CLIC6, RPS4Y1, MMRN1, CRISPLD2, CRABP2, HDC, GAL, CRLF1, DCN, CKB

Study: GSE13922
